# Type 1 diabetes mellitus C0011854 mouse GSE1623 sample 53

Organism: Mus musculus
Source: Enrichr library Disease Perturbations from GEO
Set type: genes differentially expressed in disease samples or models against controls
Resource: http://www.ncbi.nlm.nih.gov/geo/

Up-regulated or higher (229):
1810009J06Rik, Acot1, Adam15, AF251705, Ang, Aplf, Apobec1, Apoc1, Por, Atp1b3, AW112010, B2m, Bcl2a1d, Bhlhe40, Btg2, C1qa, C1qb, C1qc, C3, C4a, Ccl5, Ccl6, Ccl8, Ccl9, Cd14,
Cd52, Cd53, Cd74, Cdkn1a, Cebpb, Cebpd, Cfp, Clec4d, Clic1, Cp, Creld2, Csf2rb, Ctdsp2, Ctla2a, Ctsh, Ctss, Cuzd1, Cxcl9, Cyp4b1-ps2, Cytip, Ddit4, Dmbt1, Dnaaf10, Dusp1, Lbp,
Errfi1, Erv4, F2, Fgl2, Fkbp5, Fos, Fpr2, Fth1, Fxyd3, Fxyd5, Gadd45b, Gadd45g, Gbp2, Gbp3, Gbp7, Glul, Gm7676, Gmfg, Gorasp2, Gpx3, Gzmb, Gzmf, H1f3, H2-Aa, H2-Ab1,
H2-D1, H2-D4, H2-DMa, H2-DMb1, H2-Eb1, H2-K1, H2-K2, H2-L, H2-Q2, H2-Q7, H2-Q8, H2-T11-ps, H2-T13, H2-T22, H2-T3, H2aj, H6pd, Hbs1l, Hcls1, Herpud1, Hp, Hsd17b11, Hspa5, Ifi211, Ifi27l2a,
Ifi47, Ifitm3, Igfbp3, Igtp, Iigp1, Il18bp, Il6ra, Inmt, Irf1, Irgm1, Irgm2, Itih3, Itih4, Itln1, Junb, Klf10, Klf6, Klk1b5, Kng1, Laptm5, Lcn2, Lgals3, Lgals3bp, Lgmn, Lifr,
Lilrb4b, Lmo7, LOC100504882, LOC381765, LOC67527, Lpin1, Lrg1, Ly6a, Lyz2, Marco, Mbd1, Mela, Cblif, Mmp7, Ms4a6c, Msn, Mt1, Mt2, Mt3, Psap, Mthfs, Nadk, Nampt, Napsa, Ndrg2,
Ndufs2, Nek7, Nfil3, Nfkbia, Nfkbiz, Nr1d1, Nrbp2, Nupr1, Osmr, Pdk4, Phxr5, Phyh, Pigr, Pik3r1, Pla2g1b, Pla2g7, Plac8, Plbd1, Plin2, Pnliprp2, Pnpla2, Psmb8, Psmb9, Rab11fip5, Rab3a,
Rab9, Rasd1, Reg2, Reg3a, Reg3b, Reg3g, Rela, Ret, Retnlb, Rgs2, Zfp36, Saa3, Sat1, Scarb2, Serpina10, Serpina3g, Serpina3n, Serpinb6a, Serping1, Sesn1, Sgip1, Sh3yl1, Slc10a6, Slc11a1, Slc7a8,
Slfn2, Snx10, Socs2, Socs3, Xdh, Spi1, Srgn, Srp54b, Srst, Stim1, Tap1, Tapbp, Tgif1, Tgtp1, Thbs1, Tiparp, Tnfrsf1b, Trav9d-3, Trib3, Tubb3-ps1, Txnip, Tyrobp, Ugt1a10, Upp2, Usp8,
Vcam1, Xist, Zbtb16, Zfp36l1

Down-regulated or lower (371):
Acyp1, Adipoq, Alad, Alcam, Aldh9a1, Alg2, Alyref, Ambp, Anapc11, Anapc5, Ankrd28, Anxa5, Ap4s1, Apex1, Aqp8, Arf1, Arglu1, Arhgdig, Arxes2, Atp6v0e, Atxn2, Atxn7l3b, Aurka, Azin1, Banf1,
Bckdk, Bex4, Birc5, Bsg, Ca2, Ca3, Cachd1, Camp, Cavin2, Ccdc142, Cckar, Ccnb1, Ccnb2, Ccnj, Cd164, Cd1d1, Cd81, Cd99, Cdc20, Cdk1, Cdk4, Cdkn1c, Cdo1, Chst2, Chtop,
Cks2, Clk2, Clpp, Cnpy2, Col15a1, Col1a1, Col3a1, Col4a1, Col6a3, Commd2, Comt, Cope, Cops6, Cox5b, Cox6c, Cox7a2, Cox7c, Cpe, Crtap, Csrp2, Cstf2, Ctbp2, Ctnnb1, Ctse, Cyp4v3,
Ddc, Ddost, Ddx17, Deaf1, Dek, Dhrs7, Dipk2a, Dohh, Dpm3, Dtd1, Dynll1, Dynll2, Dynlt1a, Ect2, Edf1, Eed, Eif2s3y, Eif4g2, Elavl1, Elob, Emp1, Epcam, Eprs1, Erh, Extl3,
Fam13b, Fam98a, Fen1, Fkbp2, Fkbp3, Fkbp4, Fkbp9, Fmc1, Foxa2, Foxa3, Galnt2, Gc, Gcg, Ghr, Gm10221, Gm11847, GM19286, GM19947, Gm7426, Gmppb, Gpn1, Gps1, Gpx4, Gtf2a1, Gtf2a2,
H19, H2ac6, H2af-ps2, H2ax, H2az1, H2az2, H3f3a, Hadh, Hba-a1, Hba-a2, Hbb-b2, Hdac2, Hemgn, Herc1, Hmgb1, Hmgb3, Hmgn1, Hmgn2-ps1, Hnrnpa2b1, Hnrnph1, Hspe1, Hypk, Iapp, Iars1, Idh2,
Ifrd1, Igf2, Igf2r, Immp1l, Ins1, Ins2, Itga6, Itm2a, Jagn1, Kctd12, Klhl9, Kmt2e, Kpna2, Krt20, Krtcap2, Laptm4a, Larp4b, Lgals1, Lims1, Lpl, Lsm7, Lsm8, Lum, Marchf6, Marcks,
Mat2a, Mcm3, Mest, Mettl26, Mfap2, Mgp, Mgst3, Micos10, Mien1, Mki67, Mrfap1, Mrpl18, Mrpl28, Mrpl4, Mrps21, Mrps24, Mrps25, Mrps28, Mtx2, Mzt2, Ncbp2as2, Nckap1, Ncor2, Ndufa11, Ndufa5,
Ndufab1, Ndufb11, Ndufb8, Ndufv3, Nfe2l2, Nfib, Ngp, Nisch, Nme3, Ear2, Nrep, Nrp1, Nt5dc2, Nusap1, Nutf2, Oaz1-ps, Odc1, Ostc, Mia, Pam, Park7, Parm1, Pawr, Pcbd1, Pcna,
Pdk3, Pgls, Pja1, Pla2g12a, Plk2, Pls3, Poldip2, Rbp4, Polr2e, Polr2g, Polr2j, Postn, Ppia, Ppib, Ppid, Ppp1cb, Ppp1r14b, Ppy, Pradc1, Prdx6b, Prkacb, Prmt1, Prpf38b, Prpsap1, Prss1l,
Psmb3, Psmb6, Ptgr1, Ptma, Pura, Rab28, Rab3d, Rad21, Ran, Ranbp1, Rbbp7, Rbm25, Reep5, Rer1, Resp18, Rev3l, Rex1bd, Rflnb, Rnaseh2a, Rnaseh2b, Rnaseh2c, Rnf11, Romo1, Rpn1, Rpn2,
Rsrp1, S100a8, S100a9, Samm50, Sarnp, Scd1, Scg2, Scg5, Sec13, Sec61b, Sec61g, Seh1l, Selenoh, Selenot, Septin10, Septin7, Serpinh1, Serpini1, Sf3b5, Spp1, Slc25a15, Slc35d1, Slc38a5, Slirp, Smarca2,
Smarcc1, Smc2, Smc4, Snrpd2, Snrpe, Sp3, Sparc, Sptssa, Srsf6, Srsf9, Ss18l2, Ssb, Ssbp1, Ssna1, Ssr2, Sst, Strn3, Suclg1, Swi5, Taf10, Taldo1, Tbca, Tcf12, Tent5c, Tfdp1,
Tff1, Tff2, Tm2d3, Tmem119, Tmem126a, Tmem147, Tmem208, Tmem45a, Tmem97, Top1, Trappc2l, Trim59, Trir, Tsc22d1, Tspan13, Tspan6, Ttc33, Tuba1b, Tuba1c, Ube2d3, Ube3a, Ubl5, Ubqln2, Ugt2b34, Uqcc2,
Uqcc3, Uqcr11, Uqcrb, Usp33, Vbp1, Vkorc1, Vtn, Wdr83os, Wfdc18, Wls, Xpo7, Yipf5, Zbtb20, Zfand5, Zfp101, Zfp62, Zfp644, Zfp758, Zfp960, Zmynd11, Zranb2

Study: GSE1623
